Organism: Homo sapiens
Source: KEA3, L1000FWD kinase drug targets library
Content: genes that change under drugs that target the kinase (L1000)

Genes (447):
SRRM2 HBB BYSL LMO2 SORBS1 IFI6 SCGB2A1 LCP1 SNX10 ECI2 PCNA FAP FEN1 GAL MME ADAM23 CD83 FAM114A1 SPON2 ESR1 TMEM100 SRSF7 CXCL8 NFATC3 HTATIP2
H4C3 CAMK2G TXNIP CITED2 NMU CASP2 NR4A2 BMP2 MRPS16 GALNT6 BBIP1 MAGEA12 KAT2B RCAN1 MRTO4 IFI44L ASPN CYP4B1 MAP4K4 ANPEP ASNS C1S UGT2B28 TNFAIP3 DES
PRPF4 NDNF GPC3 PLAT BRD2 SPTBN1 PAX6 ITPR3 NXF1 XIST PHGDH DKK1 GPATCH8 SAP30 ATAD2B ISG20L2 KDM7A MMP10 LUM NKX3-1 DNAJC2 MICALL1 FOSB GRWD1 JMJD6
ST6GALNAC2 CSRP1 HEY1 TOB2 ASPH MX1 SLC17A9 WIPI1 TCEAL4 TFPI SLC27A3 DUSP22 ADI1 TMEM14A GYG1 CFB FLI1 SUMO3 IFI27 FKBP11 AURKA PTRH2 ITM2C EPHA4 AKAP8L
RBPMS DENND2D DNTTIP2 ARL6IP5 NR4A3 CD1E CNDP2 PTPRC CAV1 LEPROT GEM TPM1 CD46 SFRP4 BCAT1 EIF4A1 CRIP2 TUSC3 NUP50 BIK TOM1L1 FLRT3 NPTX2 TWF1 SPP1
FLNC PUF60 WNT5A PPP1R14B RFTN1 COMP PRKCA FHL1 PPP1R15A IMPA2 CAPN1 SLC2A4RG SKAP2 HMG20B NIP7 HMOX1 SGCE SYNM CDC25A ADGRG1 SDC2 GADD45B REEP5 FABP5 MT1M
SPAG4 SCD MYO5C CLK4 TFRC RASGRP1 DNAJC10 CADM1 GLUD2 IGFBP3 ANXA1 RHOC CCDC86 SOD2 UGP2 PDIA6 NFKBIA SOWAHC DPYSL2 PSAT1 CPM KDELR3 MAPK13 NOP56 GREM1
PPP3CA IFITM1 TUBB4B GLRX CP PROM1 HK1 KDELR2 SLC7A11 DNAJA1 IGFBP1 TUFT1 STMN2 GATA3 LDHB PNN GFPT1 CD47 SORBS2 BCL7A SSR1 TPSB2 EDNRA AMIGO2 RSL1D1
HLA-B CRLF1 GLUL RBM15 ADO SIK1 CXCL12 SQSTM1 POLR1C TSPAN6 NUCB2 IRF9 XRCC4 PRKCH NBPF10 PELI1 PLAU CAPN2 ACSL4 CALD1 AFG2B MCL1 KLK6 PTGS1 TSPAN12
BCHE MBNL1 ESRP1 IMP3 SLC35D1 HLA-DQA1 ALOX5AP SRPK2 MAGEA3 LAMP3 ICAM1 KLHDC10 EIF4EBP1 ZBTB43 EGR2 KCNK12 INHBE PIGP ADM FOLR1 SFTPB DERA ATF5 DDX28 PDE10A
ENOSF1 PRDX4 GTF3A PYCR1 NCK2 PLSCR3 ACTR2 MAOA GPRC5A MRPS2 ISG15 HLA-DQB1 EIF5B TMEM123 PIR EFCAB11 MMP3 FOSL1 CRYZ CRYL1 CXCL13 UBE2E3 PLK2 DDX24 PER2
CLIC1 CYP26B1 IARS2 GOLGA8B CYFIP2 CST1 SORL1 STAT1 DYNLT3 APLP2 DCLK1 PRUNE2 ARG2 CAV2 OGFOD1 CCL20 PRDX3 PLOD2 DDAH2 ZC3H12A ZNF394 PTCH1 PBK BASP1 GNL3L
EIF1AY AIDA PXMP2 EAF2 RPA3 TMT1A MACF1 OXA1L UCHL1 SPINT1 ACAT1 BANK1 PTER SLC7A6 NLRP2 RAB11FIP1 CRYBG1 LRP10 PXDN AKR7A2 ZEB1 MFSD1 CSNK1E GJA1 ADRB2
PLAAT1 MALL GALC RPL10 YTHDC1 SCGB1D2 PIM2 MAGEA5P NFIB CALU PON2 CLIC4 PROCR SPARC GUCY1A1 NUP58 SFTPC IFIT1 BEX3 PYGL PPIG UBE2G2 RPS4Y1 TAGLN GRAMD1C
LYPLA1 WASHC3 PCP4 DPY19L4 ARHGAP29 SLC35A5 C3 PCTP TRAM1 PRPF19 MT1G DYSF TPSAB1 HOXA5 CXCL2 NDC80 METRN RBP1 MT1F WDTC1 CCDC90B HLA-F CCNG2 COL7A1 NEFH
ITGB5 RAB25 WEE1 EIF5 LPGAT1 EPCAM CELF2 PRRC2C ENG MCUR1 ADD3 BNIP3L TRA2A RMDN1 PRPF40A LOX RAB13 SLC5A6 DCN CDK2AP1 MLXIP EPB41L4B SLC39A6 DNAJC7 FAM3C
ANXA11 P4HA2 CCN5 STEAP1 MPP1 SULF1 RDH11 ROBO1 SFTPA2 FOS CDKN2A MAPT GSTO1 CDKN2AIP CHGB MAGEA6 SRSF6 DDIT4 TNS1 SCGB2A2 PPIC SHTN1 RBM25 AKR1C3 SLC2A3
ESF1 SRPX RHOQ JUNB ADAM9 CD44 DEPDC1 PVALB ITGB1BP1 RELB SLC15A2 CHRDL1 NOP16 KLF4 NOP2 TWF2 TGFB1I1 COMMD8 PPP2R3C SERPINB6 TFEC SERPINA1

Set: ACVR1.BMPR1A CPC006 HT29 24H:BRD-K04853698-003-01-4:10
